Gene list: Isl1-Lhx3 Motor Neuron Concomitantly GSE35510 1
Species: Mus musculus
Database: Enrichr library RNAseq Automatic GEO Signatures Mouse
Study: GSE35510
Set type: genes differentially expressed between conditions of a GEO RNA-seq study

Up-regulated or higher (250):
Celf4, Rwdd2a, Set, Rfc4, Serpina6, Vegfc, BC021891, Krt7, Mamld1, Gabra5, Thsd7b, Akr1b1, Gm7336, Mycn, Nsg2, Gsx2, Gm13461, Bmpr1b, Magec2, Cd59b, Wnt1, Map2, Slc15a2, Eya1, Fam133b,
Fabp5, Crygd, Atp10a, Cdhr1, Nova1, Prdm13, Slc30a3, Vtn, Rassf4, Adamts19, Asf1b, Lin28b, B3gat1, Dbx1, Lgr5, Slain1, Gar1, Neurog1, Hmgb2, Nhlh2, Hs6st2, Ebf3, Il4ra, Igfbp3, Igfbp1,
Pax8, Ctnnd2, Tspan18, Nptx1, Calcr, Pou4f1, A4galt, Plekha1, Yeats4, Ifitm1, Klhl14, Duxbl1, Kif18a, Ppp1r17, B3galt2, Khdrbs3, Lhx5, Grm2, Fam181a, Chrna3, Foxd3, S100g, Mab21l2, Ebf1, Emx2,
Dek, Cdca8, Pax6, Vat1l, Ackr3, Eif1ax, Nmral1, Npm1, Pou3f2, Vit, Pdzrn4, Cpn1, Lrrc4, Pclaf, Sms, Cmah, Fam162a, Nrarp, Rrm2, Ca14, Irx3, Myb, Pla2g12a, Tfap4, Ces1d,
Suv39h2, Sox21, Aif1l, Mcm7, Slc15a1, Trim2, Pcdh20, Lamp5, 2810025M15Rik, Rassf2, Ntrk3, Mybpc1, Lhx1, Minar2, Gm14308, Dhfr, Otulinl, Ccdc34, Sp5, Insm1, Eya4, Epha3, Gadd45a, Tfap2b, Dtx4,
Boc, Gm4617, Igfbpl1, Cited1, Ptf1a, Crabp2, Pals2, Gpc3, Pkd1l1, Frzb, Cdca7, Ebf2, Stk26, Mcm3, Nsmce4a, Fut9, Ppp1r1a, Lyar, Syt13, Nusap1, Slc1a2, Slc17a6, Msx3, Shmt1, Otp,
Nccrp1, Robo3, Pou3f3, Aifm3, Peg12, Tmem47, Moxd1, Pold3, Sema5b, Nppc, Pcdh10, Gm13167, Ntn1, Cdx2, Gapdh, Galnt9, Rps6ka6, Pbk, Dctpp1, Cldn4, GM10717, Bex4, Dmrt2, Hes3, Hes5,
Ccdc80, Dnajc9, Neurod4, Sall1, Fam131b, Cbx1, Fxyd6, Dbx2, Glra1, Adarb2, Bex1, Fgfbp3, Lce6a, Olig3, Tcf15, Map7, Bhlhe23, Scrt2, Pcna, Aldh1a7, Dock3, Fabp7, Pax2, Wnt7a, Neurod1,
Neurog2, Nexn, Nopchap1, Tubb3, Col14a1, Pax3, Exo1, Ddn, Syce2, Ntrk1, Sst, Grem2, Tfrc, Gbx1, Dmbx1, Irx5, Trank1, Crabp1, Gldc, Shisa6, Ppp2r2c, Irf8, Trabd2b, Prdm12, Nrep,
Phyhipl, Gad1, Gsx1, Sncb, Cdca5, Lpl, Fgf15, Tcim, Ndnf, Ptprr, Erbb4, Nhlh1, Cyp1b1, Hpgd, Nmnat2, Eya2, Ptn, Prdm8, Syt9, TMEM28, Cnmd, Slco4a1, Pirb, Hmga1, Pappa2

Down-regulated or lower (250):
Nkx6-2, Thsd4, Uts2b, Ntng1, Ube2ql1, Angpt1, Rxrg, Il1rap, Iqsec3, Spred3, Fam20a, Tenm1, Gdnf, Nefm, Isl1, Olfm3, Tbx2, Sema3a, Sertm2, Edar, Dusp6, Casz1, Rab27b, Egfl6, Glcci1,
Ampd3, Kcnj2, Spp2, Lmo1, Ramp3, Tbx20, Gna14, Mid2, Dnah1, Qprt, St8sia3, Lsamp, Unc5c, Grin2c, Ptprd, Cntn1, Sema3d, Dgkg, Mcf2, Nxnl2, C1ql3, Gap43, Gm21983, Nwd2, Col6a3,
Ina, Shank2, Brinp2, Adtrp, Plppr1, Nyap2, Bkgd, Megf11, Oxtr, Hsd11b2, Npnt, Emilin1, Cdkn1c, Myog, Lgals1, Fgf13, Nfe2, Slit2, Kcnj11, Mctp1, Mapk4, Gpr37, Alcam, Tes, Pik3r3,
Ppfia4, Plxdc2, Ush1c, Ptgdr, Magi2, Kansl1l, Zfpm2, Stk32a, Magel2, Rimbp2, Tshz2, Erg, Iqschfp, Kcnn3, Hs3st5, Nefl, Plxna4, Chat, Tm4sf1, Adcy1, Mrc2, Zfp467, Tmem132d, Cfap54, Chodl,
Pcolce, Vgf, Lypd6, Tgfb3, Samd5, Grin2a, Dock10, Sox9, Atp2b1, Cacna1g, Lrrtm3, Calb1, Mnx1, Nacc2, Scrn1, Slc5a7, Fzd1, St3gal1, Fblim1, Parp8, Dmd, Cyp2j6, Nrp1, Meis2, Lmo4,
Zcchc24, Shisal1, Aebp1, Rai2, Sema6a, Etv5, LHFP, Spock3, Ecel1, Arhgef6, Rbms3, Plcb1, Slc2a12, Inpp4b, Ncam1, Mmp11, St6galnac5, Slc18a3, Ntf3, Mmp14, Met, Pik3ip1, Camk2b, Tafa4, Tns1,
Paqr9, Ppp2r2b, Clmp, Afap1l1, Tmeff2, Pcdh7, Abcc8, Slc10a4, Rapgef5, Eno2, Mecom, Hmcn1, Nkx3-2, Mfap2, Cbln1, Dlc1, Lhx3, Grm4, Pcdh9, Arhgap36, Gria3, Hecw2, Rasgef1c, Kcp, Chga,
Rasl11b, Ccdc68, Slc8a1, Gm20708, Lypd1, Pltp, Hprt1, Gm14648, Col24a1, Enox1, Itga9, Fgf10, Zswim6, Adcy2, Cntn3, Rerg, Il17rd, Cbln2, Mfap3l, Apob, Astn1, Grid2, AI593442, Clstn2, Aff3,
Aqp4, Rec8, Pcdh11x, Zar1-ps, Igfbp5, Tgfb2, Jun, Ppargc1a, Sncg, Col3a1, Ptchd4, Lrrc7, Slc35d3, Prrx1, Ccser1, Mmrn2, Col1a1, Slc10a4-ps, Angpt2, Adra1a, Scml4, Lhx4, Tm4sf4, Epha7, Lrrn2,
Mc4r, Fgf9, Astn2, Atp1b2, Tmem119, Cacna1h, Slit3, Mcam, Klhdc8b, Flnc, Nell1, Sfxn3, Tmem176a, Snx18, Gng2, Nfatc1, Unc5d, Abhd3, Tmem176b, Adam11, Arl4a, Nfatc4, Prkg1, Rab40b, Tgfbi
